# PRKAA2 knockdown 96h A549

Organism: Homo sapiens
Source: Enrichr library L1000 Kinase and GPCR Perturbations
Set type: genes differentially expressed after knockdown, knockout, mutation or overexpression of the named gene
Resource: https://clue.io/

Up-regulated or higher (300):
CCDC57 DKFZP434C153 HIVEP3 PKD2L2 CXCR1 CEACAM8 DOCK6 OSBPL7 ITM2C HP PLCXD1 TMCO6 OR2H1 GPR22 TAS2R10 FAM182B GDI1 ITGA9 MRPL22 HRH1 NOTCH3 CDC37 MBNL3 SLC18A3 SLC50A1
PRX CSNK1D LOC100093698 TEC RPP40 ZNF280B ASMTL WWP2 CFAP46 QTGAL TAF1C KIAA1654 RAB4B DGCR6L GMEB2 PPP4R3B FRAT2 CNOT2 GDPD5 UBE2Q1 SHC3 ANKRD26 MED12 C8ORF60 SCUBE3
NEK1 BAALC ZNF747 FBXO2 USP29 KHDC4 MBD3 NKX2-2 ADRA2C ST3GAL1 GABRB1 GPALPP1 ALK FAM182A GPR25 CCDC106 PABPN1 TGFBRAP1 DYNC1LI2 KCNK13 KCNA4 TCF20 G3BP1 CRYBA2 OR7E19P
MOGAT2 HECW1 PGLYRP4 DTNB IL12RB1 TAF9B TUBB7P HBE1 IGH IFNA21 HBEGF FETUB TSPYL2 SLAMF1 MDM2 PIGL SLC25A10 PSG11 NR2E1 ALDOC MAP3K20 MVB12B RAB36 RGS12 LOC100507164
ALDH1A2 STARD3 MUC6 ZXDB FEM1B RTF1 TBCD SOCS1 EMSY CCDC28B MTNAP1 KRT85 SPTLC2 TONSL MMP27 ELK4 CCNJL MKRN3 VPS33B DENND2B ELL2 SUMO4 CAMK1G HOXD9 PODXL2
CHRNA2 CMKLR1 DNAH6 GALR2 ASCL3 CEP41 ZCWPW1 TTLL5 MFSD6 HLA-DMA FGF8 CYBC1 LOC100131510 N4BP1 NPDC1 EPCIP TAAR5 STAM2 ULBP1 UBE2B PTEN TM4SF5 ST20 MGC2889 ODAD2
APBB3 MGC2752 APLP2 MEP1B PDZD7 COL4A4 SLC19A4P IL19 NPY4R RASSF4 DAG1 TGFA TK1 LYN TEKT2 CYP2R1 MOSPD3 CRK CD1E MAP6D1 SLC6A11 MAP7D3 UPK2 NPR2 STXBP5L
NR2F6 GAD2 LOC100507630 CFHR5 CES3 DNAH9 SLC17A7 HYDIN KIF25 TMPRSS5 MAPK8 DNAH7 TAS2R14 RDH8 MFAP1 DUX4L8 HOXA2 SSTR5 STK4 CCNK ACAT2 NEDD4L LOC220077 CDON SLITRK2
CNNM1 H2BC11 GRM1 IFT54 RUSC1 POU3F2 ACOT11 SNORA21 AVPR1A SLC39A9 SPAG8 EHD2 DLAT DERL1 ATP5MG CREB3 CCZ1 DPP3 GLE1 TXNRD1 MORC2 DNAAF1 SPAM1 SMURF1 PRUNE1
MSH3 GCNT4 TAS2R3 SNCAIP ANO3 SLC12A4 KLHDC4 FAM135A MTUS2 SCGB1D2 GAS8-AS1 KAZN TEX28 CCDC87 KIAA0408 DNAI1 ARSD FLJ42627 CHRND KRTAP5-8 TMEM8B CEP164 KDM4D RNF32 GLYR1
PDCD6 LRRC37BP1 ZSWIM8 KLF17P1 NUP160 GRAMD1C MOCS3 DPF3 TAF13 HCG4 STRN CKB PMCH UTS2 ZNF480 PRDM5 ATP8B3 FSTL4 SULT1E1 C3 OR1E1 NOP14-AS1 DHX35 TCIRG1 DDX27
CYP2W1 PECR KIR3DX1 HHLA1 ADGRB2 C1orf105 ESRRA IRAK3 THPO MUC4 NPR3 RAB11FIP3 DCAF13 PSG3 KCNQ3 PPME1 KLHL35 RAB30 SOX10 CCHCR1 LLPH PDE3B PRPF18 ZNF141 MAK

Down-regulated or lower (300):
SLC25A14, TRIM14, ARPP19, TMEM70, HJURP, TMEM160, LAX1, RAB3D, COQ10B, JMJD1C, SLITRK5, TCL1B, SALL1, ENDOU, SMNDC1, KIR2DL5A, SLC5A5, MYCT1, MTCH2, HOXC5, SCCPDH, ELP1, PXMP2, HSPB6, TRPV2,
ALOXE3, SLC6A20, SLC25A6, TNR, ILKAP, PTGDR, PLA2G3, MADCAM1, NSD3, TMEM38B, TRAPPC2, OGG1, HMGN2, AMELY, ZWINT, KLHDC2, COMMD8, MTNR1B, NKIRAS2, EDNRB, HPS4, STRA13, RPS29, SLC44A1, EEF1A2,
DOK4, PNMA2, PIP5K1B, SLC35A1, CDKN2B, CPOX, C1QBP, EPOR, GAPDH, GOLGA2P5, TRBC2, USP15, PLEKHH3, MYOF, HLA-DOA, RBMX, UBXN6, SERINC5, RASSF1, CACNA1S, LINC00312, MYH6, USP13, ALOX12, SVIL,
TMEM151B, NPHS1, MICOS10P1, PBX1, PLS1, HUNK, APBB1, CHRNE, RBMXL2, GFRA2, P3H3, SP110, BBIP1, FCHSD2, ADRB2, ATXN7L1, PCDHA2, RNF126P1, CSRP3, PIWIL2, H4C13, PLIN2, DNMT1, TCF3, SETD5,
SURF2, ARHGEF11, TMEM121, ZNF208, CASQ2, PIGH, INPP5B, ANGEL2, MUC3A, UBE2D1, KPNA4, EIF4EBP1, ZBTB7A, ALKBH4, WNT1, DDX3X, TLR1, WWTR1, TUBAL3, FGF17, ABCC2, TBX10, INTS6, CHD3, MIEF1,
LRRC75B, ANXA11, ATP6V0A2, COA1, KCNA3, ARGLU1, KLHL27, LYRM9, FAM110D, GRAP, TMSB15A, TP53AIP1, ACHE, KCNC4, AGMAT, CYP19A1, APOBEC2, FCN2, GTF2H4, FANCC, ZIC4, MAP4K4, RPL13P5, ATRNL1, KPNA1,
CBLB, TRAP1, DNAJB4, CXCR3, HRC, DNAJC16, KRI1, SMARCD1, DYRK1B, EMC1, PF4V1, CDO1, CDH17, OR10C1, SCLY, LSM5, RRP7A, RAI14, AHNAK2, OAT, RPS10, XPNPEP1, SGCD, ZNF3, CD24,
DDO, STOML2, GABRG3, RIT1, LHB, PLXNC1, MUC13, SNRPA, LOC730227, DARS2, GLCE, IL33, PSCA, ABHD2, TBXAS1, ZBED1, N4BP3, MMP19, PLN, NRP2, SLC41A3, LDLR, IQSEC1, NPAS1, TESC,
TBL1XR1, MMRN1, VWA7, KARS1, RABL3, GUCY2D, POLQ, YBX3, EIF4G2, RRM2, DPYSL4, PSMB2, ENTPD2, TIMM10, CACTIN, KCTD2, RGS7, EIF5, RECQL4, LILRB1, HTR5A, KLF3, SGK2, ANAPC13, VSIG10,
MYNN, ADM, PACSIN2, SLC44A4, DGKE, CHRD, PDCD6IP, MTERF1, MTF1, GDNF, FOXJ2, PLSCR1, ANKS1B, KLF8, CLDN11, WNT16, TRIM3, FMR1, ZBTB32, IDH1, GPR143, CCDC9, MYF6, MED21, FBXO40,
CT55, MINAR1, DBH, PFN1, CPNE7, PLGRKT, VPS37B, RBBP5, TBX6, CLIC1, SLIT1, PSMD12, HOMER1, HAND2, CACNG1, CHD1, GNL3LP1, SMAD9, APBB2, MLX, PEG10, CASKIN2, TPM3, YWHAZ, STK38,
MYCBP2, PRKAG2, GLRA1, RAI1, NUDC, CTSS, PRR16, DDC, ACO2, GRB10, MYOZ1, RDX, LHFPL2, THTPA, VEZF1, APEX1, FCMR, ZNF107, PPY2P, ATP8B2, POLR2C, SCNN1G, S1PR4, PTDSS1, SLC25A16
